# Bulk U2Os Small Molecules GSE120222 5

Organism: Homo sapiens
Source: Enrichr library RNAseq Automatic GEO Signatures Human
Set type: genes differentially expressed between conditions of a GEO RNA-seq study

Up-regulated or higher (249):
ABHD2, AC004231.7, ACP7, ACSL5, ADAM12, ADCY8, ADCYAP1R1, AEN, AGO2, ALPL, ANO1, ANOS1, ANTXR2, AQP3, ARHGAP22, ARHGAP25, ARHGAP31, ASB1, ASGR1, BATF2, BCAR3, BCL2A1, BHLHE40, BICD1, BMP6,
C10orf55, C2CD2, C3orf52, CACNA2D4, CAMK2N1, CAPN2, CASS4, CATSPER1, CCN1, CCN2, CD44, CD68, CD82, CEMIP, CHRNA9, CHST11, CHST2, CLMB, CNIH3, COL6A3, CORO2B, CST6, CYTL1, DCLK1, DGKI,
DLC1, DNMBP, DOCK4, DPF3, DSP, DUSP5, DUSP7, EDARADD, EDN1, EFHD2, EGFR, EGR1, EHD1, ELK3, EMP1, EPHA2, EPHA4, EPHB1, ESM1, ETS1, ETV5, EVA1A, EXOC3L2, EXT1, FCRLB,
FGF1, FGF5, FHL2, FJX1, FMNL1, FMNL3, FOSL1, FOXD1, FRMD4A, FRMD5, G0S2, GALNT9, GFPT2, GLRX, GNG11, GPA33, HBEGF, HMGA2, HPCAL1, IER2, IER3, IFFO1, IFFO2, IL17RD, IL4R,
IL6R, INHBA, INSC, INSYN2B, ISG20, ITGA2, ITPRIP, ITPRIPL2, JAG1, KBTBD11, KCNJ5-AS1, KCTD12, KHDRBS3, KIAA1549L, KIAA1755, KLF2, KLF6, KRT17, KRT34, KRT75, KRTAP2-3, LAMB1, LAMB3, LAMC2, LAT,
LIF, LRRC38, MAFF, MAMLD1, MAOB, MAP2K3, MARCHF4, MAST4, MCL1, MFHAS1, MGLL, MICAL2, MLKL, MT2A, MYC, MYCT1, MYH16, NCF4, NEDD4L, NFKBIE, NLRP10, NLRP3, NPAS2, NR2F2, NRP1,
NTRK1, NTSR1, OLIG2, OSBP2, OTUB2, PALM2AKAP2, PCDH7, PDE4DIP, PDLIM4, PHC2, PHLDA1, PIK3CD, PITPNC1, PLAU, PLCH1, PLEK2, PLK3, PLXNA2, PMAIP1, PMEPA1, PMM2, PNP, PPARGC1B, PRKCE, PSD4,
PTPRE, PTX3, PXN, RAC2, RASA3, RASGRF1, RELB, RFTN1, RGMB, RGS16, RHOF, ROBO4, RUNX1, S100A16, SBSN, SDC4, SEMA7A, SERPINB2, SERPINB8, SERPINE1, SH2B3, SH2D2A, SH3BP5L, SH3KBP1, SH3TC1,
SIGLEC15, SLC25A37, SLCO4A1, SMAGP, SOWAHC, SOX9, SPHK1, SPNS2, SPOCD1, SPRED2, SPRY2, SPRY4, ST3GAL1, STARD13, STX1A, SVIL2P, SYNJ2, SYTL3, TBX3, TGFBI, TGFBR2, TGM2, TIMP1, TM4SF1, TMEM154,
TMEM156, TMEM200A, TNFAIP1, TNFRSF10B, TNFRSF21, TNS4, TPBG, TRIB1, TRIB3, TRIM9, TRIML2, UBASH3B, UNC5A, UPP1, WDFY2, WNT5B, WT1, WWTR1, XDH, XYLT1, ZFP36L1, ZFP69B, ZNF697, ZNF792

Down-regulated or lower (250):
ABCB5, ABCC5, ABCG4, ABHD15, ACKR3, ADCY5, AJUBA, AKR1B15, ALOX5, AMOT, AMPH, ARHGEF17, ARL17A, ARL5C, ARSI, ASAP3, ASXL1, ATOH8, BAIAP2L1, BCL2L11, BCOR, BMF, BRD8, BRPF3, C1QTNF2,
C2CD3, CA2, CACNA1G, CASTOR2, CASTOR3P, CCKBR, CD200, CDCA7L, CDKN2C, CELSR2, CEP85, CGNL1, CHAF1B, CHD6, CMKLR2, COL26A1, CSDC2, CTDSP2, CXXC4, CYB5R5, DAAM2, DAPK2, DBP, DHRS2, DLX4,
DNMT3B, DOCK3, DPYSL5, E2F2, E2F8, EBF1, EDA, EDN2, EPB41L3, EPHA5, ERBB3, EYA1, FAM13C, FAXC, FGF11, FGF21, FGFR3, FHIP1A, FNBP1, FOXN3, FOXS1, FRMPD3, FST, GAB1, GDF11,
GLI1, GPR161, GPR162, GPRC5B, GUCY1A2, GYG2, H2BC11, H2BC21, H3C14, H3C15, HAS3, HMGB2, HOXA4, HOXA7, HOXC6, HOXD10, HOXD11, HRCT1, HS3ST6, HTT, HUNK, IFNLR1, IFT122, IGSF11, IGSF3,
IL22RA1, INKA2, INSR, ITSN1, JADE1, JAKMIP2, KANK2, KCNA2, KCNC1, KCNH2, KIF13A, KIF20A, KIF24, KIF5A, KREMEN1, LDLRAD4, LHX4, LHX6, LIMCH1, MAP1A, MCM4, MED15P9, MGAT3, MISP, MN1,
MPP7, MYB, MYOCD, MYORG, NCAPD3, NCOA2, NDRG2, NECAB3, NFATC4, NFE2, NHSL3, NOTCH3, NOVA2, NQO2, NTM, NUAK1, NUSAP1, NXPH3, NYNRIN, OPRK1, PALLD, PAX7, PBX1, PCDHA12, PCDHB11,
PCDHB14, PCDHB16, PCDHB18P, PCDHB5, PCDHB8, PDGFRA, PDK2, PEG3, PER3, PHF21A, PHLPP1, PIK3R3, PIR, PKP4, PLCE1, PLCXD1, PLEKHG4B, PNRC1, POU6F2, PPARG, PPP1R16B, PRAME, PRIMA1, PRR36, PTCH1,
RAB11FIP1, RADIL, RARG, RASAL1, RASSF2, RBM47, RGMA, RHBDL3, RIMKLA, RP11-454P7.3, RTL5, SALL1, SAMD11, SATB1, SEPTIN3, SIN3A, SLC22A23, SLC2A12, SLC2A4, SLC38A3, SLC44A2, SLC4A8, SLC9A3P2, SLITRK3, SMAD6,
SMAD9, SMPD4P1, SNX18P24, SNX18P25, SOX2, SOX6, SPAG5, SPECC1, SPEM2, SSBP2, STON2, SUOX, SV2A, SYNC, SYT2, SYTL4, TBX10, TCAF1, TCF4, TEF, TESK2, TGFB3, TGM1, TIAM2, TICRR,
TLCD1, TMEM178B, TMEM37, TMT1A, TNRC6B, TP53INP2, TPM1, TRIM16L, TRIM54, TRIM6, TSHZ2, TTC39A, TUB, TYMS, USH1G, VANGL2, VSIG10L, ZBTB5, ZMYM3, ZNF467, ZNF608, ZNF618, ZNF80, ZNF827, ZSCAN31

Study: GSE120222
